Organism: Homo sapiens
Source: Harmonizome dataset Carcinogenome Chemical Perturbation Carcinogenicity Signatures
Set type: small molecule perturbation
Association: gene-small molecule perturbation associations by differential expression of gene following small molecule perturbation
Measurement: gene expression by L1000 assay

Increased expression (15):
SLC1A4, KIT, ADGRE5, CNRIP1, ACAA1, GARRE1, FOS, PCK2, UBE2L6, MCUR1, CETN3, EIF2D, C2CD2, CBR4, BOLA1

Decreased expression (14):
- TNIP1 (TNFAIP3 interacting protein 1)
- TXNDC9 (thioredoxin domain containing 9)
- UFM1 (ubiquitin fold modifier 1)
- LDHD (lactate dehydrogenase D)
- CCDC86 (coiled-coil domain containing 86)
- BLCAP (BLCAP apoptosis inducing factor)
- LAP3 (leucine aminopeptidase 3)
- TMEM168 (transmembrane protein 168)
- MED7 (mediator complex subunit 7)
- TRAF1 (TNF receptor associated factor 1)
- SLC35B1 (solute carrier family 35 member B1)
- POMP (proteasome maturation protein)
- TBC1D10B (TBC1 domain family member 10B)
- MFAP3 (microfibril associated protein 3)

Gene set: CRCGN017_MCF10A.TP53.M_24H:H03
n-nitrosopiperidine 11.16 um perturbation at 24 h in MCF10A.TP53.M (Carcinogenome)
